Gene set: CRCGN016_MCF10A.WT.HP_24H:M03
Species: Homo sapiens
Database: Harmonizome dataset Carcinogenome Chemical Perturbation Carcinogenicity Signatures
Description: nitrofurantoin 11.03 um perturbation at 24 h in MCF10A.WT.HP (Carcinogenome)
Set type: small molecule perturbation
Association: gene-small molecule perturbation associations by differential expression of gene following small molecule perturbation
Measurement: gene expression by L1000 assay

Increased expression (15):
DNAJB1, HMOX1, CNRIP1, AGR2, STIMATE, STAMBP, CGRRF1, WIF1, TIMM17B, ABCA3, HERC6, FBXL12, RNF113A, CENPU, ENTPD1

Decreased expression (18):
- DCK (deoxycytidine kinase)
- KIF14 (kinesin family member 14)
- ZDHHC6 (zDHHC palmitoyltransferase 6)
- BASP1 (brain abundant membrane attached signal protein 1)
- RTN2 (reticulon 2)
- ARID4B (AT-rich interaction domain 4B)
- IFRD2 (interferon related developmental regulator 2)
- TMEM115 (transmembrane protein 115)
- CANT1 (calcium activated nucleotidase 1)
- GDF15 (growth differentiation factor 15)
- MTERF3 (mitochondrial transcription termination factor 3)
- ASPM (assembly factor for spindle microtubules)
- HTRA1 (HtrA serine peptidase 1)
- SFMBT1 (Scm like with four mbt domains 1)
- MSN (moesin)
- FPGS (folylpolyglutamate synthase)
- HIF1A (hypoxia inducible factor 1 subunit alpha)
- TUSC2 (tumor suppressor 2, mitochondrial calcium regulator)
